Organism: Homo sapiens
Source: CM4AI KOLF21J CRISPRi Gene Perturbation Atlas, Harmonizome

Up-regulated genes (238):
PCDHB6, MTMR11, MINDY1, POF1B, PPP1R14D, PACS1, CCNB3, TLR2, PLVAP, INTU, CLDN34, ABCB11, SLC25A11, RNF14, YIPF7, PLA2G2A, OR1C1, BATF2, GJB5, RNF141, SMIM38, CLGN, VXN, GALP, CXCR6,
EBF3, KY, LY96, SFRP5, RGPD1, LHFPL7, IKBKG, ITGB7, GRIA2, CCR6, ST18, ABCC5, ALAS2, TCF7, ENTHD1, LAMB4, LIMS3, ZCCHC12, RBM17, GSC, PMIS2, CYBB, PRDX6, LY86, STOM,
CCDC180, MSANTD5, PNLIPRP1, SOWAHA, OVGP1, GUCY2D, MEPE, TFF3, CENPVL3, MICALL2, ADAM33, CCER2, TNS4, PCDHB10, ZNHIT3, CERKL, CALCR, CELA2A, APOC2, CHPF2, GRK1, CFAP65, ZDHHC20, C11orf96, TMPRSS3,
SPINK8, DNAJC5B, HEPN1, TNFSF15, MIEN1, WSCD2, EGR3, ZC3H12D, FAM193A, NFAM1, ABCA12, LGALS12, ACOT1, NEDD4L, CCL24, NLRP3, GBP1, ERCC6, LRRD1, FGF16, CRIP2, SLC17A8, PASD1, HES7, PRRX1,
ZNF385A, ITGA10, POLR1D, LIPH, CDCP2, PRND, STMND1, PVRIG, UNC45B, B4GALT1, TGM7, RGS11, AGT, ALOX15B, SYCP2, NR2F2, NSF, TBX15, PTPN12, SLC2A7, PRH2, WDR93, C1orf162, ZNF823, P2RX4,
ABCG5, TTC39B, BSND, C1QTNF9B, TBPL2, UBA7, ESPNL, KLHL33, MUC20, CYSRT1, HUS1B, GABRD, PRR35, TNFRSF19, PSCA, KISS1, MT1A, FGF7, GUCY2F, CCDC170, DEFB131B, SMIM47, PCM1, GPRC5A, DUOXA1,
TMIE, KCNK9, TECRL, CCL5, CCDC17, BBS1, ATP13A4, PDE11A, DYDC2, MAGEA4, LMOD2, KCNN4, TTC36, LMNTD2, TRIM54, ERFL, NEGR1, CLEC11A, SPI1, ERP27, ITSN1, PITPNM2, DAO, CELF6, GDPD3,
ADAM7, NPIPB15, KLRC4, DPEP2, TRARG1, CD28, MAPK11, ALDH3B1, C16orf78, GOLGA6L4, KLHL1, ACP7, DND1, OTX1, PNMA6F, IVD, ONECUT1, KLK2, CHAD, GSTT2, OXNAD1, TCP11L2, OSR2, GNGT2, ZC3H11A,
PIK3CD, COMP, WDR3, SLC39A5, CCDC38, GNPNAT1, GPR75, ARL5C, NAPSA, CENPV, SOCS2, OLFM4, KRT81, PAX5, IGF1, CPO, TAFA3, RPL3L, GLYATL1B, LOC124906892, ZNRD2, SBK3, KRT15, LOC122526780, DEPP1,
KLK3, GLRX, NBPF12, MUC6, BHLHA9, PAXBP1, WSB1, COXFA4L2, SETD1B, C8orf89, JPH2, ATOH1, ASB9

Silenced gene: GOLPH3L
